Set: Imiquimod (hydrochloride)_CHP-212
Species: Homo sapiens
Database: Harmonizome dataset Tahoe Therapeutics Tahoe 100M Perturbation Atlas
Description: Imiquimod (hydrochloride) perturbation in CHP-212 cell line (Tahoe Therapeutics)
Set type: drug perturbation
Association: gene-drug perturbation associations by differential expression of gene following drug perturbation
Measurement: gene expression by RNA-seq

Increased expression (100):
DDX1 AKAP12 NRG1 EEF2 MSI2 IGF2 VCL EXT1 COL3A1 HSP90AB1 GPC5 RPL4 ZMIZ1 GPBP1 UBAP2L CSDE1 LRFN5 FNDC3B LGR5 WAC RASSF8 RACK1 SRRM2 ZFC3H1 HSPA5
KDM3A VMP1 SPTBN1 CEMIP SEPTIN9 DDIT4 HNRNPU SEPTIN2 RPL3 APP GNPDA1 PRRC2B B3GALT1 ENAH SMURF2 XPR1 RPL23 COL18A1 WDR43 NCKAP1 DHFR PPP1R15B COPA HSPA8 HELZ
HNRNPH1 AUTS2 SOX9 PJA2 COL4A2 EWSR1 SLC6A6 NFE2L1 ARHGDIA PRKAR1A MAP3K1 DYRK1A NUMA1 DENND1A MAML2 RAD23B SRSF1 DDX5 TRIP12 DTNA SPOP ARHGAP42 YBX1 HMBOX1 PTMA
ANP32A PSMD3 FDXR RPS4Y1 FXR1 ATP2B4 ZMAT3 TM9SF3 FAM13A ACSL3 TNFRSF19 RNF145 EP400 MKLN1 RAB7A NCOR1 ARID4B SOX4 MYO6 EIF3E PRKG1 TIMP3 NR4A1 BIRC2 RSRC2

Decreased expression (100):
- GAPDH (glyceraldehyde-3-phosphate dehydrogenase)
- MEIS2 (Meis homeobox 2)
- RPS6 (ribosomal protein S6)
- SYT1 (synaptotagmin 1)
- GBE1 (1,4-alpha-glucan branching enzyme 1)
- PABPC1 (poly(A) binding protein cytoplasmic 1)
- BCAS3 (BCAS3 microtubule associated cell migration factor)
- BPTF (bromodomain PHD finger transcription factor)
- TRIO (trio Rho guanine nucleotide exchange factor)
- HAND2 (heart and neural crest derivatives expressed 2)
- CENPF (centromere protein F)
- STAT1 (signal transducer and activator of transcription 1)
- PTPRD (protein tyrosine phosphatase receptor type D)
- SPAG9 (sperm associated antigen 9)
- RPS2 (ribosomal protein S2)
- P4HB (prolyl 4-hydroxylase subunit beta)
- CENPE (centromere protein E)
- ASPM (assembly factor for spindle microtubules)
- RPL38 (ribosomal protein L38)
- PDE4D (phosphodiesterase 4D)
- GLG1 (golgi glycoprotein 1)
- ZMYM2 (zinc finger MYM-type containing 2)
- LRRFIP1 (LRR binding FLII interacting protein 1)
- SLC38A2 (solute carrier family 38 member 2)
- LIMCH1 (LIM and calponin homology domains 1)
- CDH10 (cadherin 10)
- NCAM2 (neural cell adhesion molecule 2)
- SCAF11 (SR-related CTD associated factor 11)
- FNBP1 (formin binding protein 1)
- ASPH (aspartate beta-hydroxylase)
- HSP90B1 (heat shock protein 90 beta family member 1)
- KTN1 (kinectin 1)
- UNC5C (unc-5 netrin receptor C)
- EIF1 (eukaryotic translation initiation factor 1)
- ACTG1 (actin gamma 1)
- POLR2A (RNA polymerase II subunit A)
- GOLGA4 (golgin A4)
- NFE2L2 (NFE2 like bZIP transcription factor 2)
- RUNX1 (RUNX family transcription factor 1)
- BBX (BBX high mobility group box domain containing)
- LRBA (LPS responsive beige-like anchor protein)
- ERC2 (ELKS/RAB6-interacting/CAST family member 2)
- SON (SON DNA and RNA binding protein)
- LINGO2 (leucine rich repeat and Ig domain containing 2)
- ASH1L (ASH1 like histone lysine methyltransferase)
- BOD1L1 (biorientation of chromosomes in cell division 1 like 1)
- EXOC6B (exocyst complex component 6B)
- MKI67 (marker of proliferation Ki-67)
- TENT2 (terminal nucleotidyltransferase 2)
- RTN4 (reticulon 4)
- AKAP9 (A-kinase anchoring protein 9)
- PRR11 (proline rich 11)
- CLASP2 (cytoplasmic linker associated protein 2)
- RPL19 (ribosomal protein L19)
- TOP2A (DNA topoisomerase II alpha)
- LUC7L3 (LUC7 like 3 pre-mRNA splicing factor)
- RPLP1 (ribosomal protein lateral stalk subunit P1)
- DCAF7 (DDB1 and CUL4 associated factor 7)
- STAT3 (signal transducer and activator of transcription 3)
- MBD5 (methyl-CpG binding domain protein 5)
- RPS29 (ribosomal protein S29)
- TMTC2 (transmembrane O-mannosyltransferase targeting cadherins 2)
- TPT1 (tumor protein, translationally-controlled 1)
- FHIT (fragile histidine triad diadenosine triphosphatase)
- CDC42BPA (CDC42 binding protein kinase alpha)
- JMJD1C (jumonji domain containing 1C)
- RPL36 (ribosomal protein L36)
- SMARCC1 (SWI/SNF related BAF chromatin remodeling complex subunit C1)
- TXNIP (thioredoxin interacting protein)
- VPS13B (vacuolar protein sorting 13 homolog B)
- CD44 (CD44 molecule (IN blood group))
- PDE10A (phosphodiesterase 10A)
- BABAM2 (BRISC and BRCA1 A complex member 2)
- ERRFI1 (ERBB receptor feedback inhibitor 1)
- MAGI2 (membrane associated guanylate kinase, WW and PDZ domain containing 2)
- ITPRID2 (ITPR interacting domain containing 2)
- PRTG (protogenin)
- TTC17 (tetratricopeptide repeat domain 17)
- RPL37A (ribosomal protein L37a)
- ANO6 (anoctamin 6)
- MBNL1 (muscleblind like splicing regulator 1)
- CEP112 (centrosomal protein 112)
- EDEM3 (ER degradation enhancing alpha-mannosidase like protein 3)
- RIGI (RNA sensor RIG-I)
- MTDH (metadherin)
- ITGA2 (integrin subunit alpha 2)
- MYH10 (myosin heavy chain 10)
- ZBTB20 (zinc finger and BTB domain containing 20)
- APPBP2 (amyloid beta precursor protein binding protein 2)
- LYPLAL1 (lysophospholipase like 1)
- RNF150 (ring finger protein 150)
- TBL1XR1 (TBL1X/Y related 1)
- KCNMA1 (potassium calcium-activated channel subfamily M alpha 1)
- ITFG1 (integrin alpha FG-GAP repeat containing 1)
- RPL7A (ribosomal protein L7a)
- MARCKS (myristoylated alanine rich protein kinase C substrate)
- PTPN13 (protein tyrosine phosphatase non-receptor type 13)
- CKAP2 (cytoskeleton associated protein 2)
- LIMS1 (LIM zinc finger domain containing 1)
- RBMS3 (RNA binding motif single stranded interacting protein 3)
